# NDUFS6

Organism: Homo sapiens
Source: Harmonizome dataset LINCS L1000 CMAP CRISPR Knockout Consensus Signatures
Set type: gene perturbation
Association: gene-gene associations by differential expression of gene A following perturbation of gene B
Measurement: gene expression by L1000 assay

NADH dehydrogenase (ubiquinone) Fe-S protein 6, 13kDa (NADH-coenzyme Q reductase). This gene encodes a subunit of the NADH:ubiquinone oxidoreductase (complex I), which is the first enzyme complex in the electron transport chain of mitochondria. This complex functions in the transfer of electrons from NADH to the respiratory chain. The subunit encoded by this gene is one of seven subunits in the iron-sulfur protein fraction. Mutations in this gene cause mitochondrial complex I deficiency, a disease that causes a wide variety of clinical disorders, including neonatal disease and adult-onset neurodegenerative disorders.[provided by RefSeq, Oct 2009] (NCBI Entrez Gene Database, 4726)

Increased expression (250):
ADI1, JCHAIN, SLC47A1, EMX2, NPTX2, DEFB1, CASP10, SLC15A2, FAM171A1, MAL, CDCA4, PRR7, PIP5K1B, SNAP25, TPM2, PRKCA, SNRPB, AMIGO2, GLS, DCK, ABCG2, CHST15, KCTD12, PPP1CB, SCGB1A1,
SIRT3, IGFBP2, CEMIP, FGFR3, SRC, NEK7, ODAM, SLC3A1, MAP2K6, SPON1, RBM3, XPO7, GNAQ, MEF2C, ACAT2, CAMK2N1, SPOCK1, PAK1, ACTA2, MS4A12, ANPEP, SDC1, FABP1, CASP8, ACTL6A,
CRELD2, PSAT1, PBK, PTPN3, APOBEC3B, FERMT1, CCNB1, SOAT1, RAI14, CMAHP, RPS4Y1, AQP1, CCNE2, LGALS1, GCA, TPX2, CAPNS1, TMEM168, HOXB6, CRYM, STEAP1, SLC26A3, CLCA1, ITM2C, CLCA4,
SLC22A4, POPDC3, IL10RB, IFITM3, TKTL1, INPP5A, SUMO3, PKD2, PLPPR1, KRT20, BRINP3, ADD3, DLGAP5, PRPF4, NRGN, DAPK1, ENPP2, CD1E, SPC25, HSDL2, SLC2A4RG, RTN4, SDHAF3, EAF2, SYT1,
PHB2, AOC1, PLS1, TPM4, GNPTAB, DKK1, SELL, CCNA2, TMEM14B, WIF1, PHTF2, UBAC1, CEBPA, SEL1L3, FXYD2, ACE2, LRRC19, ATP10B, CAB39, MAD2L1, ERBIN, PRMT1, RBL1, PRDX3, TXNDC9,
RPS5, NAT1, MUC4, NUP160, COMMD8, JAG2, AXL, CETN2, DNTT, CCP110, ABHD10, CEP55, METTL8, ZDHHC6, CPOX, KIF11, CDCA3, MMP7, ATAD2, NQO1, RMI1, FAR2, MUC16, EAPP, TCEAL1,
DPYD, ROCK2, GGH, MKI67, SH3TC1, CD9, GNAO1, YEATS4, FCER1A, MYH10, SUMO1, UQCRC2, IDH3A, SUN1, ACAP2, ANGEL2, NFE2L2, SLC12A1, CHRNA5, HS2ST1, CARMIL1, LGALS13, H1-10, AURKB, PLIN3,
ACSL4, E2F8, GBA3, CEP68, PCK1, CCK, HOXB2, CTBP2, PLCB1, LAPTM4B, HPCAL1, DSCC1, CNOT8, MTERF3, COG7, IDH1, GNG4, SAR1B, MOB1A, HMMR, CDC25C, TMEM38B, SGMS1, TOR1AIP1, SLC44A4,
MICB, KRT5, CEACAM7, METAP1, RARRES1, CA4, ITGA8, SPARC, IL27RA, AQP4, CHUK, ADIPOR1, CRYBG1, IFITM2, PTK2, KBTBD11, POLR3F, UGT2B17, ALCAM, DOCK1, DNAJC9, SRSF1, RPS9, SORL1, RUVBL1,
USP34, BCL11A, BANK1, ACTB, POLE3, B4GALT6, CD300A, DHCR7, MYBL2, TSPAN7, TLK1, SMC2, FABP7, IL1R1, NUDT21, MRPL36, SUB1, FHL1, TBL1XR1, MGAM, NAAA, LPAR6, MRPL19, PSRC1, MOXD1

Decreased expression (249):
NFKBIE, CHP1, G0S2, AZGP1, SCD5, IER5, ADIRF, PLAAT3, MAFB, NEAT1, FABP4, THBS4, BTG1, CCL4, NRCAM, HSPA1A, SFRP4, IGF1, ATF3, PHLDA1, FGG, FMOD, TFF3, SCG5, MAF,
CYP4B1, EGR1, H2BC12, PRDX2, GPM6B, HSPB8, FGF13, PFKFB3, SFRP1, CRABP1, ASPN, MAGEA3, CD163, MMP9, ANKRD11, MLPH, TENT5A, BRD4, KDM5A, BRD2, KLF2, DOCK9, CCL19, VEGFA, DLK1,
GCH1, STC2, OPHN1, KRAS, FGA, ACSL1, ORM1, TARS1, RRAGD, SLC7A8, FGB, SERPINA1, GUSB, LY6E, RHOBTB3, CILP, TCN1, BST2, SERPINB5, CHST2, STC1, MIR22HG, MATN2, ISLR, ELOB,
PTN, CXCL8, FILIP1L, GBP2, SOBP, NUPR1, DNAJA3, CST1, COL14A1, IL1RN, SPP1, PJA1, BBX, PDGFRL, TSC22D2, UCP2, ACKR3, ABLIM1, GOLGA8A, IRS1, JMJD6, RGS16, SMAD3, TSPYL5, ZNF91,
FIS1, PCDH17, BIK, CAPN6, SH3BGRL, MAFF, EGFL6, CRABP2, GABARAPL1, MBL2, TNC, SRD5A1, OLFML2B, FGL1, SEC61G, DDIT3, GADD45B, GADD45A, ZFPM2, ANK2, PRKAR2B, FOSB, ENPP1, GPRC5B, TMEM45A,
NPY1R, SOX4, MT1X, S100A12, DYNC1LI2, RIPK2, CIDEC, LRIG1, IRS2, SLC38A1, ADIPOQ, CD81, WSB1, CCL2, PMAIP1, OASL, RBM34, PTGER4, DUSP5, FNDC3B, MGP, ID4, TARP, TFF1, CPE,
ISL1, ZC3H12A, BAG1, PLIN1, HMOX1, SERPINB4, RARRES2, CD83, RND3, TENM3, BCL3, ADGRL2, RAP2A, IFI6, MYLIP, DACT1, OARD1, LONP2, LCP1, CDV3, CFD, TBX3, ARL4A, PNN, TIMM13,
H2BC5, SLC2A3, TCTN2, FZD10, NAMPT, IGHMBP2, EGR2, NR4A2, DEFB4A, JARID2, CFDP1, MITF, VAMP1, CSRP2, ZNF12, RGCC, SCPEP1, PEG3, RRAGC, CHI3L1, LEF1, MYL4, TMPRSS4, PLK2, ADRB2,
NAA15, PLA1A, HIRA, IL7R, CXCR4, PPIC, VWF, ISG20, GLRX, PBX3, SLC75A1, RAP2B, TPBG, PDZD2, PLAAT4, CES1, SAFB2, IGF2BP3, PHF1, CLEC2B, ANXA10, PDLIM4, MARCKSL1, GPR137B, SLC6A14,
CHIC2, DDR2, ELAPOR1, CD36, PIP, H2BC9, CNTN1, AUTS2, ASS1, TMEM260, CLIC3, ESYT1, CD320, CUTA, ALAS1, OLFML2A, PTCH1, COL16A1, DUSP2, NOAZFP, HOPX, MGLL, BCL2A1, SLC24A3

Link: https://ncbi.nlm.nih.gov/gene/4726
